Organism: Mus musculus
Source: Enrichr library Gene Perturbations from GEO
Set type: genes differentially expressed after knockdown, knockout, mutation or overexpression of the named gene
Resource: http://www.ncbi.nlm.nih.gov/geo/

Up-regulated or higher (258):
1700001K19Rik, 4930430O22Rik, 8430428J23Rik, 9230112J17Rik, Aadac, Aadat, Abcb4, Acaa1a, Acaa1b, Aco2, Acot1, Acox1, Acox2, Adipor2, Agpat1, Ahsg, Akip1, Akr1c6, Alb, Aldh1a1, Amy1, Anapc13, Anpep, Apoa2, Apoc1,
Apoc2, Apoe, Apof, Arl8a, Asgr2, Atp5f1a, Atp5mc3, Atp5mf, Atp5mk, Atp5pf, Atp5po, Atpaf1, Azgp1, Barhl1, Bcorl1, Bdkrb1, Blvrb, C3, Ca7, Ca9, Camsap2, Cct5, Cdk5r2, Ces3b, Cfb,
Cfl1, Chchd10, Chchd2, Chrne, Cisd1, Clpx, Clstn3, Cmtm6, Coa3, Cox17, Cox5a, Cox6a1, Cox7b, Cox8a, Cp, Crip2, Csad, Cst3, Ctsl, Cyp17a1, Cyp26b1, Cyp2a4, Cyp2a5, Cyp2c37, Cyp2c40,
Cyp2e1, Cyp3a11, Cyp3a16, Cyp3a41a, Cyp3a44, Cyp4a12a, Cyp4a14, Cyp7b1, Dazap2, Dbi, Dcaf12l2, Dpys, Drc10, Dtx4, Egfr, Eif4ebp3, Eif5a2, Elovl5, Ephx1, Erdr1x, Esrrg, Exosc5, F10, F2, Fabp1,
Fbp1, Fbxo2, Fbxo21, Fgg, Foxh1, Fpgs, Fth1, G6pc1, Gadd45g, Gcgr, Glul, Gm6607, Gm9757, Golt1a, Gpd1, Gpx1, Grhpr, Gstk1, Gstm1, Gstm3, H1f10, H2-Eb1, Hacd3, Hhat, Hint1,
Hprt1, Hpx, Hsd17b4, Hsd3b7, Hsf1, Hspa8, Igfbp1, Igfbp2, Il3ra, Insig2, Izumo4, Khsrp, Klf2, Krt16, Ksr2, Lars2, Lcn12, Ldha, Lmna, Lyz2, Marco, Mc1r, Mdh2, Meiob, Mif,
Mpc1, Mrap, Msmo1, mt-Co2, Mug1, Mup3, Mup4, Mup5, Mup6, Ndufa1, Ndufa8, Ndufb11, Ndufb3, Ndufb9, Ndufc1, Nomo1, Npm1, Nudt7, Odf4, Or2l13, Or5b21, Or6c216, Paqr9, Pcsk1n, Pex11a,
Pglyrp2, Phyh, Pigt, Plin2, Plpp3, Plxna1, Rbp4, Ppib, Ppp1ca, Pramel52-ps, Prdx2, Prelid3b, Psma5, Ptms, Ptprz1, Rab5if, Rack1, Rdh12, Retsat, Rhox4e, Rnf125, Rpl10, Rpl12, Rpl13, Rpl15,
Rpl23a, Rpl34, Rpl36a, Rpl38, Rpl8, Rplp1, Rplp2, Rps11, Rps13, Rps20, Rps23, Rps27, Rps27a, Rps27l, Rps28, Rps29, Rps7, Rps8, S100a10, Sall4, Scrt2, Selenbp2, Sem1, Serpina1b, Serpina1d,
Serpina3k, Serpina3m, Slc22a12, Mup1, Slc25a5, Slc39a4, Slc6a16, Slco2a1, Smlr1, Snord33, Sod2, Sohlh2, Sprr2b, Stag2, Sts, Sub1, Syn1, Tfam, Tfap2e, Tlr9, Tm7sf2, Tmem203, Tpmt, Traf2, Tuba1c,
Uba52, Uqcr10, Uqcr11, Vkorc1, Vtn, Wfdc21, Zfhx2, Zscan10

Down-regulated or lower (341):
0610005C13Rik, 4921534H16Rik, 4933406C10Rik, 5830468F06Rik, 6030442H21Rik, Aass, Abcg5, Acadl, Acadm, Acat1, Acbd4, Actg1, Adh5, Adk, Afm, Agt, Agxt, Ahcy, Ak3, Akr1c14, Alas1, Aldh1l1, Aldh2, Aldh6a1, Amacr,
Ambp, Apoa1, Apoa5, Apob, Apoc3, Apoc4, Apoh, Apon, Arg1, Arhgap35, Asgr1, Asic5, Asns, Ass1, Tat, Atf5, Atp1a1, Atp5f1c, Atp5pd, B2m, Bhmt, Bhmt2, Bkgd, Bnip3, Brd2,
C8a, Calm2, Cpb2, Cat, Cbs, Cd81, Cdipt, Cdk18, Cdk2ap2, Cdo1, Ceacam2, Cebpb, Ces1c, Cfhr2, Clu, Cops6, Cox14, Cox6c, Coxfa4, Cpn2, Cpt2, Scp2, Cth, Cyb5a, Cyp2b10,
Cyp2b13, Cyp2c23, Cyp2c29, Cyp2c54, Cyp2c70, Cyp2d26, Cyp2j5, Cyp3a25, Cyp4a10, Cyp4f15, Cyp4v3, D130061D10Rik, Dbp, Dcaf11, Ddt, Ddx5, Deptor, Dexi, Crp, Dmgdh, Dnaja3, Gpt, Dpf1, E030002G19Rik, E030030I06Rik,
Ech1, Echs1, Eci2, Eef1a1, Eif1, Eif3l, Eif4h, Emsy, Errfi1, Esd, Etfa, Etfb, Exosc1, F11r, F12, Fah, Fam110a, Fam221a, Fam47e, Fbxo31, Fga, Fgl1, Fh1, Fmo5, Ftcd,
Ftl1, Gabarapl1, Gast, Gcdh, Gls2, Gltpd2, Glud1, Cycs, Gm13112, Got1, Gpcpd1, Gpt2, Grb7, Grcc10, Grn, Gsn, Gsta3, Gstp1, Gsx1, Ngb, Gys2, H1f2, H2-D1, H2-K1, H2-Q2,
H2-Q4, H2-Q7, H2-T10, H2-T23, H2bc4, Hal, Hamp, Hba-a1, Hbb-bt, Herpud1, Hgd, Hoxc4, Hoxc5, Hp, Hpd, Hs6st1, Hsd11b1, Hsp90aa1, Hsp90ab1, Hsp90b1, Hspa5, Hspa9, Ifitm3, Ift20, Igf1,
Iigp1, Inf2, Inmt, Itgb3, Itih2, Itih3, Itm2b, Junb, Kdm5c, Klf15, Kng1, Krt18, Kyat3, Lamp1, Lap3, Leap2, Lpo, Lrg1, Lrrc58, Ltbr, Lypla2, Mafb, Mal2, Man2a1, Maob,
Gckr, MARC2, Mat1a, Mbl2, Mfsd2a, Mgrn1, Mgst1, Mlycd, Morf4l1, Morf4l2, Mrps17, Msi1, Msrb1, Mt1, Mt2, Mtarc1, Mug2, Nadk, Ndfip1, Ndufb10, Ndufc2, Nlrp2, Nme2, Nnmt, Nrbp2,
Hrg, Nsmce4a, Oat, Opn5, Or13p10, Or5m10b, Or6c75, Or8d6, Or8k17, Or9s14, Otc, P4hb, Pacs1, Pah, Pcbd1, Pcbp1, Pck1, Pcmtd1, Pcsk6, Pcx, Pcyt2, Pdia3, Pecr, Perp, Pgam1,
Pgk1, Pgm2, Phyhd1, Picalm, Pigr, Plg, Pnpo, Pon1, Preb, Prss54, Psmb4, Ptma, Ptp4a1, Pygl, Pyy, Qdpr, Rarres2, Rdh7, Rhot2, Rnase4, Rnf130, Rpl13a, Rpl17, Rpl26, Rpl37a,
Rpl9, Rps14, Rps16, Rps18, Rsrp1, Rxra, Sar1b, Sds, Scd1, Sdc2, Sdsl, Sec14l4, Selenof, Selenop, Sephs2, Serinc1, Serinc3, Serpina1e, Serpina3c, Serpina6, Serpind1, Sharpin, Slc16a2, Slc25a13, Slc25a47,
Slc27a5, Slc31a1, Slc37a4, Slc6a9, Snap47, Sqor, Sqstm1, St3gal5, Stard10, Sult1a1, Sult1d1, Suox, Surf4, Syt10, Tcf25, Tdo2, Timm44, Tm4sf4, Tmbim4, Tmc1, Tmed9, Tmem19, Tmem254, Tnpo1, Tpt1,
Trappc4, Trf, Tspan31, Ttpa, Txn2, Txndc17, Ubb, Ubc, Ugt2a3, Uox, Upb1, Upp2, Uqcrfs1, Wdr25, Zbtb26, Zyx

Gene list: Dnajc7 KO mouse GSE56557 sample 2695
Study: GSE56557
